# Remimazolam

Organism: Homo sapiens
Source: Enrichr library LINCS L1000 Chem Pert Consensus Sigs
Set type: genes differentially expressed after treatment with a drug or compound
Resource: https://maayanlab.cloud/sigcom-lincs/#/Download

Up-regulated or higher (248):
PCCB, CXCL10, ATP9A, INTS3, ADORA2B, LCN2, ACD, GSTZ1, SPINK1, CHST11, STXBP2, CRELD2, RABAC1, TES, RFTN1, SPEN, TAL1, EXOC1, HOPX, C1QB, CXCL9, MBOAT7, CSPG5, SULF1, RUFY3,
OXSR1, EEF1A2, SLC17A6, PCSK1, CD14, COA3, SLC26A2, APOC1, ADGRG2, LPAR2, CCL2, PADI2, GPC1, TFAP2C, BLVRB, IGFBP5, CHAC1, TMEM158, SCG3, PTGER4, ASS1, EIF5B, DLD, CCNA1, NMT1,
KRT7, RNF130, INHBB, TLE2, ORC1, FLRT3, SLC7A5, ISG15, EPHB2, SCGB1D2, NBPF10, CREG1, SNX7, PALLD, DEFB1, KIF3B, SLC5A6, ACACA, POLR2F, PCDH9, CENPE, NANOG, ITGAV, PKNOX2, KDM5D,
MYL1, VIPR1, EFL1, LYPD1, IFI30, APBB2, TBC1D4, RPS4Y1, BEX1, SLC1A5, IMPDH2, SLC7A11, PBX3, FNBP1L, PFN2, WT1, HMGB3, HSD17B6, NDUFB2, FAM111A, NOTCH2, CTNND1, RNASE6, ACAD8, FAIM,
CHGB, SMCO4, NRCAM, GCG, MMP2, MYBL2, STX8, LAGE3, PNLIP, CITED1, PRSS1, DHRS2, RXRA, ECH1, MAGEA12, CDC42BPA, CEBPZ, TBC1D8, NCAPD3, TMEM47, QKI, CLEC2B, DYNLT1, FABP7, GDPD5,
SMC6, NEFH, CA12, DEK, PAFAH1B1, PACSIN2, TENT4A, CX3CR1, KLK1, SCG2, GMPR, MLPH, CADM1, LRRFIP1, RNASET2, ZBED2, ZNF22, RIOX2, TNNT1, CYP27B1, PRKD3, LIPG, AKR1B1, TAGLN, ZNF331,
FXYD3, NLRP2, HLA-DQB1, ABHD2, PARP2, ASNS, TUFT1, PDGFC, TNNC1, SCGB2A2, LEF1, CXCR4, UBE2S, GPRC5A, PDE4A, CXCL11, MAGEA1, HMBS, YTHDF1, KLF9, NNMT, IPO13, INSM1, GDI2, CUX2,
TIMM8B, KLHL41, PRKCA, PSAP, ERBB2, RPS5, EIF1AY, CCDC88A, AURKB, USP46, BCAT1, DCUN1D4, CCDC85B, RSL1D1, LCP1, VAMP5, KHDRBS3, CDCP1, ACLY, STAB1, KCNN2, ARHGDIB, PTPN3, MAGEA6, RLN1,
PCSK2, ACP6, ANXA1, CRK, NKX3-1, NAV2, RTN2, C1QA, CGRRF1, HOMER2, MICAL2, HMMR, AUTS2, GRWD1, NOTCH2NLA, LIG1, ENC1, UGT2B17, GBP2, GNAI1, AR, CBR3, SSBP2, HBEGF, MAGEA3,
EPB41L4B, KRT23, APOBEC3B, ALCAM, TNNC2, SEC16A, AAMDC, FUCA1, CHGA, SCGB2A1, RRM2, KRT20, NFKBIE, PRRC2B, USO1, PLXNB2, SAMSN1, CPB1, NARS2, PANK3, ZNF395, GBP1, CLU

Down-regulated or lower (240):
ABCB1, ACAA1, ACKR3, ADCY9, ADH5, ADIPOQ, ADIRF, AGTR1, ALDH1A2, ALDH2, ALDH7A1, AMDHD2, ANO1, ANPEP, APOB, AQP3, BAG3, BANP, BAZ2B, BTG1, C2CD2, CALML4, CAPN3, CASP10, CCL20,
CD34, CD7, CDK17, CDKN1B, CDKN2C, CES2, CHN1, CHRDL1, CHST15, CHSY1, CIB1, CIDEC, CITED2, CKAP4, COL15A1, COL6A2, CPM, CRABP2, CSGALNACT1, CSK, CSTA, CTBP1, CTSK, CXCL14, DAXX,
DCPH1, DDIT3, DENND1B, DENND2D, DKK1, DPP4, DSG2, DUSP1, DUSP6, EGFL6, EIF5, ELOVL2, ENPP2, ERAP1, FAM171A1, FAS, FBLN1, FBLN2, FBLN5, FBN2, FGFR3, FMO1, FRZB, FZD6, G0S2,
GABRP, GAS1, GAS6, GFOD1, GPM6B, GRB7, GRIA2, GSDMB, GSN, GSTP1, GUCY1A1, GUCY1B1, GUSB, HEATR1, HEPH, HLA-DOB, HLA-DQA1, HMGB2, HMOX1, HNRNPA1, HOXA5, HOXC6, HPD, HSPA1A, HSPA2,
HSPA4L, HSPA6, ID2, IDE, IFIT1, IFITM1, IGF1, IL1RN, IL2RG, ISCU, ITGAE, IVNS1ABP, JPT2, KANK1, KLF6, KLHL24, KRT13, KRT5, KRT6A, KRT6B, KYNU, LAX1, LGALS3BP, LY6D, LZTFL1,
MAN1A1, MARCKS, MCAM, MDFIC, MECOM, MFAP4, MGLL, MICB, MMP1, MPDZ, MREG, MSMB, MSRA, MSX1, MTA1, MX1, MX2, NCK1, NFE2L1, NHERF1, NME4, NPEPL1, NR1H2, NUCKS1, NUDCD3,
OSR2, OXA1L, P2RX5, PAPSS2, PBLD, PCBP2, PCK1, PCOLCE, PCOLCE2, PDE1A, PDZK1, PDZRN3, PEBP1, PENK, PERP, PGAM1, PI3, PIGB, PIK3CA, PLAC8, PLCG2, PLEKHF2, PLXDC1, PLXND1, POU4F1,
PPIB, PPIC, PPP1R15A, PROM1, PSPC1, PTBP2, PTPRD, PUF60, QPRT, R3HDM2, RAB40B, RAMP1, RAPGEF5, RBP4, RBPJ, RELB, RELN, RGS2, RRAGC, RSRC2, RTN1, S100A2, SCGB1A1, SCML1, SDF4,
SEC62, SERPINB1, SERPINF1, SFRP1, SFRP4, SHC1, SINHCAF, SLAMF7, SLC38A1, SLC75A1, SLPI, SOCS1, SOD3, SPON1, SPRY1, STOM, SUPV3L1, TACSTD2, TAF1D, TARBP1, TBX3, TF, TFF1, TFG, TIMM22,
TIMP1, TLK2, TM4SF1, TMEM45A, TMT1A, TNF, TOM1L1, TRIM2, TSPAN3, TUBB6, UCHL1, VCAM1, VNN1, WFDC2, ZDHHC11
